# seneciphylline

Organism: Homo sapiens
Source: DSigDB
Evidence: expression signature from Connectivity Map microarrays

Down in MCF7 cells (1):
- AP1S1 (adaptor related protein complex 1 subunit sigma 1)

Up in MCF7 cells (1):
- IFIT1 (interferon induced protein with tetratricopeptide repeats 1)

Down in PC3 cells (1):
ALDOAP2

Up in PC3 cells (9):
- ENO1 (enolase 1)
- RAB2A (RAB2A, member RAS oncogene family)
- PGK1 (phosphoglycerate kinase 1)
- EIF5B (eukaryotic translation initiation factor 5B)
- NUCKS1 (nuclear casein kinase and cyclin dependent kinase substrate 1)
- RPAIN (RPA interacting protein)
- EEF1D (eukaryotic translation elongation factor 1 delta)
- TWF1 (twinfilin actin binding protein 1)
- UTP18 (UTP18 small subunit processome component)
